CPC009 HEPG2 6H-arg-a1-2 brd-k39580048-10.0
Homo sapiens, Enrichr library LINCS L1000 Chem Pert

Set type: genes differentially expressed after treatment with a drug or compound
Resource: https://clue.io/

Up-regulated or higher (79):
ABCF2, ABHD2, ADAM28, ALDH3A2, ALDH4A1, AMIGO2, AMMECR1, ANK2, APBB2, AQP1, ARHGEF15, ART1, ASRGL1, ATG13, ATG9A, ATP5F1D, ATXN10, C10orf95, C1orf35, C2orf72, CACNA1D, CCHCR1, CCL18, CD69, CDC40,
CDC42, CENPS, CIB2, CLCN7, CLEC4M, CREB3L1, CTBP2, CUL9, CYP4B1, DICER1, DNASE1L1, DPP4, DYRK1A, ECHDC1, EPOR, ERVMER34-1, F11R, FAM149B1, FOXD2, GINS2, GYPA, HADHA, HEBP1, HLTF, HNRNPH2,
HTR5A, IL1R2, IL21R, ILF3, ITGB3BP, KIF5C, MTCL1, MVB12B, NR0B2, NTRK2, NUP188, OR7C1, PHGDH, PTK2B, RETREG2, RPP38, SEC61A2, SH3BP5, SLC5A6, SMARCA4, SMC1A, SNTB2, SPICE1, SQOR, SYNGR3,
TGFB2, VAV3, WDR26, ZSWIM1

Down-regulated or lower (81):
- ACOX1 (acyl-CoA oxidase 1)
- ADA (adenosine deaminase)
- AIMP1 (aminoacyl tRNA synthetase complex interacting multifunctional protein 1)
- AMOT (angiomotin)
- AOAH (acyloxyacyl hydrolase)
- ARID3B (AT-rich interaction domain 3B)
- ARMCX6 (armadillo repeat containing X-linked 6)
- ARMH3 (armadillo like helical domain containing 3)
- ATP13A1 (ATPase 13A1)
- ATP6V0A1 (ATPase H+ transporting V0 subunit a1)
- ATP6V0E1 (ATPase H+ transporting V0 subunit e1)
- B4GALT3 (beta-1,4-galactosyltransferase 3)
- BAZ2A (bromodomain adjacent to zinc finger domain 2A)
- BLVRA (biliverdin reductase A)
- BMP2 (bone morphogenetic protein 2)
- CAMK2A (calcium/calmodulin dependent protein kinase II alpha)
- CCDC91 (coiled-coil domain containing 91)
- CD27 (CD27 molecule)
- CD47 (CD47 molecule)
- CDC14A (cell division cycle 14A)
- CEP104 (centrosomal protein 104)
- CEP85 (centrosomal protein 85)
- CHERP (calcium homeostasis endoplasmic reticulum protein)
- CUL4B (cullin 4B)
- DENND1C (DENN domain containing 1C)
- DKC1 (dyskerin pseudouridine synthase 1)
- DNAJC6 (DnaJ heat shock protein family (Hsp40) member C6)
- DPF2 (double PHD fingers 2)
- EDAR (ectodysplasin A receptor)
- EFHD1 (EF-hand domain family member D1)
- ENPP1 (ectonucleotide pyrophosphatase/phosphodiesterase 1)
- ERBB2 (erb-b2 receptor tyrosine kinase 2)
- GABBR2 (gamma-aminobutyric acid type B receptor subunit 2)
- GJD2 (gap junction protein delta 2)
- GNRHR (gonadotropin releasing hormone receptor)
- HMMR (hyaluronan mediated motility receptor)
- HNF4A (hepatocyte nuclear factor 4 alpha)
- HOXA2 (homeobox A2)
- ID4 (inhibitor of DNA binding 4)
- IER3IP1 (immediate early response 3 interacting protein 1)
- IGFALS (insulin like growth factor binding protein acid labile subunit)
- IGFBP1 (insulin like growth factor binding protein 1)
- IL22RA1 (interleukin 22 receptor subunit alpha 1)
- ITGB5 (integrin subunit beta 5)
- ITIH4 (inter-alpha-trypsin inhibitor heavy chain 4)
- KLF9 (KLF transcription factor 9)
- LPCAT4 (lysophosphatidylcholine acyltransferase 4)
- MAP4K5 (mitogen-activated protein kinase kinase kinase kinase 5)
- NPAS2 (neuronal PAS domain protein 2)
- NPRL3 (NPR3 like, GATOR1 complex subunit)
- NR2E3 (nuclear receptor subfamily 2 group E member 3)
- NR4A3 (nuclear receptor subfamily 4 group A member 3)
- NRP1 (neuropilin 1)
- NRSN2 (neurensin 2)
- NRTN (neurturin)
- PHC1 (polyhomeotic homolog 1)
- POLR1HASP (POLR1H antisense, pseudogene)
- PPIG (peptidylprolyl isomerase G)
- PRMT8 (protein arginine methyltransferase 8)
- PTGDR (prostaglandin D2 receptor)
- PTPN12 (protein tyrosine phosphatase non-receptor type 12)
- PTPN22 (protein tyrosine phosphatase non-receptor type 22)
- PVALB (parvalbumin)
- PVR (PVR cell adhesion molecule)
- RAB11FIP2 (RAB11 family interacting protein 2)
- SLC29A1 (solute carrier family 29 member 1 (Augustine blood group))
- SMAD3 (SMAD family member 3)
- SMYD3 (SET and MYND domain containing 3)
- SRC (SRC proto-oncogene, non-receptor tyrosine kinase)
- STK10 (serine/threonine kinase 10)
- TAF6 (TATA-box binding protein associated factor 6)
- TBC1D1 (TBC1 domain family member 1)
- TIMM9 (translocase of inner mitochondrial membrane 9)
- TNFRSF11B (TNF receptor superfamily member 11b)
- ZKSCAN4 (zinc finger with KRAB and SCAN domains 4)
- ZNF10 (zinc finger protein 10)
- ZNF821 (zinc finger protein 821)
- ZNF839 (zinc finger protein 839)
- ZP2 (zona pellucida glycoprotein 2)
- ZPBP (zona pellucida binding protein)
- ZRSR2 (zinc finger CCCH-type, RNA binding motif and serine/arginine rich 2)
